CPC009 MCF7 24H-stk222600-10.0
Homo sapiens, Enrichr library LINCS L1000 Chem Pert

Set type: genes differentially expressed after treatment with a drug or compound
Resource: https://clue.io/

Up-regulated or higher (64):
ABCE1, ADAMTS8, ALDH9A1, ALDOA, APEH, ARID4B, ATAD2, ATF7IP, ATXN10, BRD3OS, CACNA1I, CADM4, CAP2, CCNC, CCND2, CDC14A, CDH3, CLEC1B, CLEC2B, CNOT8, CXXC1, CYP1A2, DNAJB5, DNAJC6, DPYSL4,
EAPP, EHD3, EIF3K, EPS8, GNAI3, GRK6, H2BC8, HBB, HNRNPA3, HUS1, ID4, IGF1R, IL22RA1, INTS9, KAT8, KCNA3, KCNJ12, KCNMA1, KNG1, MYO10, NAV2, NOS2, NPAS2, NPRL3, OLFML2B,
PDE4DIP, PGM1, PPFIBP2, PPIA, PPP2R5B, PPP2R5D, PRPF18, PTGDR, PTPRO, SLC35A1, TALDO1, TANC2, TDRD3, TIAM1

Down-regulated or lower (61):
ADAM10, AGL, ALDH7A1, ARRB2, ATG9A, ATP9A, ATRX, B4GALT1, BABAM2, CAPNS1, CAPZA2, CCDC93, CCHCR1, CD207, CD40, CD7, CDC40, CDK19, CEACAM1, CEACAM3, CENPM, CEP135, CEP83, CIRBP, CISD1,
COG7, COLGALT2, CPS1-IT1, CYP2J2, DDX31, DLEC1, DNAI2, DNAJC2, DOCK2, DOCK6, DR1, DRP2, EID1, EPB41L1, FAM149B1, FGFR2, FLNA, FLT1, FMO2, FOS, FXYD5, GCAT, GNAS, GNG11, GPR153,
GTF2H3, HADHB, HDGFL3, IPO13, NPEPL1, PIK3R3, POLE2, PPP2R5A, TMCO1, TSEN2, TSPAN6
